# EFTUD2

Organism: Homo sapiens
Source: CM4AI KOLF21J CRISPRi Gene Perturbation Atlas, Harmonizome

Up-regulated genes (322):
CCDC170, TAS2R30, ARHGEF33, RPS27L, LMO2, TLR7, RARA, LLPH, DKKL1, MMP26, SEC23IP, APBB1IP, ZNF25, FOXM1, PHF12, LYSMD1, GCNT1, POC5, CBX7, TINCR, IL1RAPL1, DOK1, KANK2, GOLGA7B, RCSD1,
GPR87, DENND1C, AIM2, TMC3, SNX8, MUCL3, RAB19, H3C6, C5AR1, NFAT5, DCAF7, SLC2A9, CHRFAM7A, LGALS7, RNF31, MTA1, GBX1, CRYBA1, TMPPE, HSD17B6, SMG6, ENKUR, ACVR1C, HIPK4, DIO2,
UGT1A8, PRSS3, FOS, RPA4, TGFBR1, SPATA9, AP1B1, CD79B, LIX1, TMOD4, XKR4, PRRX1, PLPP7, PSMD7, MITF, DNAH7, MFNG, CYP3A43, RNF128, RSPRY1, EPDR1, WEE2, ICAM2, TEX48, FSTL5,
SLC2A5, SYCP1, CFAP221, INPP4B, C1orf141, ABCC2, FOXP3, EPB41L2, EBF2, LMO1, DRC11, PRKG1, BRPF1, ADH1B, CYP2F1, RFX3, MARK4, PADI1, RTP1, TOMM40L, KY, EIF3B, SAMM50, WNT8B, PGC,
SYNDIG1L, TCF3, SURF4, TRIM47, NCOA2, UQCC5, INMT, KCNA3, KHDRBS2, RPS25, CD52, ZNF419, RPL37A, PPEF1, TMEM217, ISCU, NIBAN3, CYTIP, CCDC194, CATSPERZ, RPL23, SERPINE3, BGLAP, PHETA1, MNX1,
NFKBIZ, GJB5, ADAM20, CBLB, GHRL, TUBA4B, RPS6KA4, TM9SF3, PATZ1, CFAP126, C17orf100, AGER, CLEC18C, MORF4L1, ARMC2, SERPINI2, IL11RA, SGCG, DCAF4L1, ASB18, FGD5, NLRP6, SP6, PFDN4, HYI,
RAC2, GHRH, RELT, NDUFS4, RCE1, ZNF530, SCUBE3, ZNF26, SPARCL1, ADM5, APC2, ZNF791, TIMM8A, DNAL4, ZFP1, ERFE, SEMA3E, PCP4, MYOM1, RNF146, C20orf204, GRK4, DUSP9, HINT1, FBXO4,
COL17A1, MAGEL2, SRP54, CCDC92, PEX7, ERICH6, H2BC1, H2BC8, GLRA3, FAM193B, TFDP2, CEL, YY2, SLC6A13, ZNF528, PAPOLB, HNRNPA1L2, SPINK1, CAMK1G, CXCL3, TMEM88, LEKR1, ADH4, ZDHHC5, SPTBN5,
PPM1F, CCND1, PTGES, MEIOB, CD34, AURKC, MID2, PLEKHM1, RASL12, COQ10A, S1PR1, AKAP6, TNFRSF10D, PDZRN4, SLC13A5, RAB33A, DENND3, RPS18, GNS, DEK, MRPL49, SERTM2, PRRT1, STYXL2, GPR137,
RPL24, CAPN13, SPAM1, GSK3A, BBOX1, MRGBP, KIAA2012, SEMA6B, SYNGR2, DHRS2, SMIM24, TERF2IP, CHST2, SLITRK5, CPTP, PIK3R6, TUBB8, PCDHA1, ZPBP, MUC4, SLC43A3, MRPS33, S100A14, SLC30A8, EIF2S2,
TMEM31, ZNF184, SPDL1, RAMP3, ZSWIM1, APOBEC2, FABP4, BAIAP3, OR9A4, TERB1, MROH7, DCBLD2, RFX5, ZNF442, LLGL1, NAGS, CAPN14, CYSRT1, AKR7L, VSTM2L, LYL1, KEL, RASGRP3, PLGLB1, SFRP2,
PBX4, CDHR1, CERS2, SLC38A11, H3-7, TBC1D3L, ADAP2, IGIP, DCDC1, KCNG2, GATA3, CCER2, MUC1, INHBE, MYLK4, PCDHB15, SOWAHD, MFAP5, PGM1, NXF1, HS3ST2, ELOVL2, SNRPF, PAPSS2, TMEM175,
ADPRHL1, AQP5, RPS9, PGF, TMEM179, ADCY10, SUMO4, KIF3B, TCIRG1, LRRC19, HEPH, MYCT1, CAPS, MST1R, SMIM41, C7orf25, OPN1SW, EXO5, PPP1R3E, SMIM10L2A, C5orf24, GABRA2
